Gene list: CRCGN013_HEPG2_24H:M19
Species: Homo sapiens
Database: Harmonizome dataset Carcinogenome Chemical Perturbation Carcinogenicity Signatures
Description: diisononyl phthalate 40.0 um perturbation at 24 h in HEPG2 (Carcinogenome)
Set type: small molecule perturbation
Association: gene-small molecule perturbation associations by differential expression of gene following small molecule perturbation
Measurement: gene expression by L1000 assay

Increased expression (22):
E2F2 CHN1 UBQLN2 ANO1 LCN2 DCUN1D4 KCNK1 SNAP25 EVL TIAM1 CLPX IKBKE LOC122526780 IKZF1 MAPKAPK5 GPATCH8 COL11A1 TBXA2R ZNF589 CCNH KLHL21 CD40

Decreased expression (16):
HSD17B11, TUBB6, DNM1L, LDHD, MAP7, CCNB2, PKIG, UGDH, ADI1, KDM3A, PPP2R3C, TLR4, VAT1, GDPD5, DNAJB6, FGFR4
